Levamisole-120 mg/kg in Water-Rat-Liver-1d
Rattus norvegicus, Enrichr library DrugMatrix

Set type: genes differentially expressed in rat or human cells and tissues after a compound
Resource: https://ntp.niehs.nih.gov/drugmatrix/

Up-regulated or higher (296):
Pxmp4, Lcat, Mbl1, Cyp51, Glod5, Rpl10, Acads, Cox7b, Sult1a1, Timm10, Uba3, Rack1, Zc3h15-ps3, Slc27a2, Sult2a1, Hacl1, Hsd17b2, Nop58, Txn1, Herpud1, Ephx2, Nqo1, Ubl3, Tmem150a, Ndfip1,
Hp, Ipo4, Acaa1b, Clk4, Tmed7, Psmb7, Churc1, Ptgr1, Lrp11, Ugdh, Srm, Sult1e1, Gstm1, Gsta3, Glyatl2, Hypk, Tmt1a, Usp33, Npm1, Rsl1d1, Ces1c, Rbm39, G0s2, Dnaja2, Ndufb8, Ugp2,
Rps10, Sypl1, Rps15, Vegfa, Slc10a1, Acsl4, As3mt, Ggh, Hmgcs1, Rbbp6, Hspb8, Rpl39, Cyp7a1, SULT1C1, Cdv3l1, Pnpla2, Ftcd, Il1rap, Mrps33, Cyp2e1, Mtss1, Sdc2, Rps5, Icam1, Sod2,
Chka, C17h6orf62-ps1, Tgoln2, Cd14, Hmga2, HIAT1, Ran, Erlin1, Cdk9, Atad3a, Gsr, Os9, Nsa2, Reep6, Rpl10a, Cavin3, Rnasek, Exosc5, Degs1, Mat1a, Akr1a1, Cox18, Ebpl, Tfrc, Btf3,
Atp1b1, Cpeb4, Akr1c14, Chrnb3, Alas1, Pef1, RGD1563521, Tsku, Inmt, Bola3, Ak4, Ninj1, Gjb1, Gspt1, Gstt3, Aox1, Rpl12, Psmc2, RGD1564906, Cmc1, Timm8a1, Cyp2c6, Ephx1, Apoa5, Selenof,
Eif4e, Dpyd, Nr1h4, Tmem223, Rpsa, Serpina11, Gch1, Ammecr1l, Zfp598, Dram2, Slc38a2, Plg, Ppp4r3a, Stbd1, Rpl29, Pbld1, Atp5f1c, Ptcd3, Emc3, Mif, Decr1, Cpt1a, Ctsc, Ugt2b15, Acox1,
Gc, Hrg, Fndc3a, Rpl35a, Sds, Erlec1, Mfsd2a, Timm13, C1qbp, Cltc, Hspe1, Dhtkd1, Yars1, Ankrd13c, Lamp2, Nudt4, Pum3, Tbce, Tat, Tcp1, Akt2, Klf15, Abcb6, Rad23b, Tmem205,
G3bp2, Cyp3a18, Eif3h, Rpl6, Ipo7, Cyp3a23-3a1, Rpl23, Hif1a, Aadat, Sorbs1, Psme1, Gck, Tpt1, Rbbp7, Akr7a3, Ddx21, Paics, Aadac, Gstp1, Gars1, Psmb4, Irak1, Ei24, Gbe1, Uqcrc2,
Ppp1cb, Gpat4, Rps8, Slc3a2, Zfp354a, Ces1e, Gamt, Vtn, Rpl32, Baz1a, Gsta2, Ncln, Hspa8, UGT1A6, Hsd17b10, Nob1, Mrps30, Nlgn2, Gclm, Amfr, Cycs, Cmbl, Ebp, Azgp1, Mst1,
Baat, Pcbp1, Ppcs, Agt, Eif4a1, Comtd1, Son, Hmgcr, Cpt2, Stard10, Lgals8, Enc1, Ak3, Col4a5, Zfand6, Dstn, Csad, Aldh6a1, Hnrnpm, Afg3l2, Ehhadh, Gdi2, Grhpr, Mtx2, Cept1,
Prdx1, Tacr1, Atp5f1d, Chpt1, Rbis, Cfl1, Slc40a1, Rps17, Slc25a25, Fmo3, Selenbp1, Npepl1, Ifrd1, Wdr12, Eif2s2, Trpm7, Eif5, Cebpa, Rapgef4, Tmed2, Hoga1, Popdc2, Gclc, Ctsl, Acaa2,
Chmp5, Prph, Rida, Nit2, Rps3a, Akr1d1, Osgin1, Hprt1, Kat2b, Uba2, Asgr1, P4hb, Pgrmc1, Marchf6, Serpina3m, Vmp1, Pitrm1, Cyb5a, Fetub, Ybx3

Down-regulated or lower (304):
C13h1orf115, Slc19a2, Nit1, Abcc6, Plpp3, Cdo1, Prodh2, Swi5, Cdh1, Ppa1, Pabir1, Ndufs7, Cela1, Slc22a7, Cyp2c11, Cpb2, Ccl6, Fh, Smim7, Gnb1, Lrpap1, Oaf, Pigr, Use1, Cxxc5,
Banf1, Mvk, H1f0, Nrep, Ghdc, Mterf4, Copz1, Pts, Ssx2ip, C9, Rdh11, Mrps5, Abhd8, Bsg, Atp5mc1, Nme3, Dpagt1, Tmem256, Ahcy, Ldhal1, Cyp1a2, Bckdhb, Ddc, Cyp2a2, Pon1,
Abcb11, Amacr, Fcna, Uso1, Asic3, RGD1565157, Lamp1, Vps25, Mrpl28, Kynu, Comt, Sec11a, Cd302, Tln2, Tubb4b, Gnmt, Mtarc1, Ndufb7, Aldh3a2, Dlc1, Tsc22d1, Ndufv2, Apoa2, Wbp1l, Serpina3c,
Serpina10, Bmp1, Wfdc2, Tmem254, Vps29, Micos10, Csrp1, Adipor2, Acadvl, Dgat2, S100b, Ndufb11, Mtarc2, Arhgef19, Pklr, Ddx6, Acadl, Fmo5, Ubl4a, Trappc1, C4bpb, Apoe, LOC302085, Pah, Vdac2,
Ostf1, Sdhb, Zfp36l1, Slc7a12, Echdc2, Rcl1, Urah, Anp32a, Avpr1a, Hal, Vps51, Mtch2, Dcxr, Srrm2, Msmo1, Nt5e, Bri3, Peli1, Nsdhl, Adra2b, Tmed9, Map2k5, Mrfap1, Sqor, Itih4,
Rnase4, Tnfrsf9, Fads2, Dpys, Dmac1, Cth, Dhrs1, Slc34a2, Hmgn1, Acly, Larp7, Clybl, Acss2, Otc, Isca2, Cyp2c22, Lamtor2, Pdia5, Fbxo9, Spp2, Ibsp, Atp6ap2, Serpini2, Stat2, Yipf5,
Gpha2, Serping1, Tmem248, Ssr2, Nfe2l2, Ldha, Adh1c, Ppp1r3c, Smpd1, Samm50, Mrpl21, Dusp2, Lman1, Fmo1, Slc37a4, Tprg1l, Tst, Sod1, Puf60, Ethe1, Gne, Mrps16, Manf, Dnase1l3, Stac3,
Cp, Fabp7, Gk, Mgat4b, Serp1, Kank1, Perp, Eef1b2, Dnajb9, Pitpnb, Selenop, Cfi, Enpp2, Serf2, Yipf1, Plk2, Etfb, Rbp1, Psma5, Bzw1, Arl1, Psma4, Ndufa5, Vamp4, Apoc1,
Snw1, Depp1, Tm4sf4, Acox2, Slco2b1, Pdia3, Mcee, C18h18orf32, G6pc1, Npc2, Serpind1, Phpt1, Dynll2, Pmvk, Rps6, Dexi, Anpep, Ccdc47, Hspa5, S100a16, RGD1561181, Ang, Pnp, Nptxr, Rps19,
Apoa1, Adtrp, Cdc50a, Psmg1, Rarres2, Tmem50a, Katnbl1, Uox, Gchfr, Mgst1, Gusb, Creld2, Ivd, Crem, Ndufaf8, Atp6v0b, Alad, Gucy1b2, St3gal6, Abi1, Sert1, Sumo3, Hspb3, Zfyve21, Pccb,
Acsl1, Tram1, Babam2, Fasn, F10, HSD3B, Rab11a, Cxcl12, Vdac3, Stau1, Tmed10, Acp2, Alb, Fth1, Pxmp2, Carhsp1, Adi1, Mrpl41, Hao2, Atp5mc3, Upb1, Cops9, Rrp7a, Lhpp, Srd5a1,
Mrps35, Pttg1ip, Cideb, Hsd3b7, LOC120101643, Selenow, Pgap6, Arf5, Kcna2, Acadm, Ndufa3, Fads1, Sec22b, Fabp1, Sc5d, Ptprj, Orm1, Pnrc1, C3, Glul, Tbca, Cdc42, Ttc13, Rps11, Psmb3,
Ca3, Taldo1, Rab38, Pck1
